Organism: Homo sapiens
Source: CM4AI KOLF21J CRISPRi Gene Perturbation Atlas, Harmonizome

Up-regulated genes (213):
ABCA9, ABCG4, ACSL3, ACSM6, ADGRF5, ADH1A, AGO4, AKR1D1, ANAPC13, ANKRD50, APMAP, APOL6, ARHGAP40, ARL14EPL, ARSH, ASB10, ASCC3, BARX2, BCL2L15, BDKRB2, BHLHA15, BHLHE40, BHMT, BLNK, BTN3A3,
C11orf97, C16orf86, C1orf146, C1QL4, C1QTNF9, C3orf80, C6orf58, C9orf57, CALCA, CAPN13, CATIP, CATSPER3, CBLIF, CCDC154, CCDC198, CCIN, CCL27, CD180, CD274, CEP295NL, CFAP54, CFHR2, CFP, CGB7, CHAD,
CHKA, CHRND, CIROZ, CMSS1, CNR2, COXFA4L3, CPA2, CPSF2, CST1, CYP1A2, CYP4B1, CYSLTR1, DBX2, DCP1A, DDX53, DESI1, DLK1, DNAI2, DNAJA2, DRC5, EIF2S3B, ELMO1, EPGN, EPOP, ERN2,
ESM1, F8A1, FAM151A, FIGLA, FIP1L1, FXYD3, FZD1, GALP, GBA3, GGT5, GLO1, GLRA1, GNG5B, GPR151, HCST, HEMGN, HNF1A, HOMER1, HRCT1, HTR4, ICAM4, IL25, IL2RA, INSL3, IRAG2,
ISL2, ITGA2, ITGB2, ITGB7, ITIH4, ITIH6, KCNA6, KCNN4, KCNS2, KIF4B, KL, KLHDC4, KLK1, KRTAP5-2, LILRB4, LPIN2, LRTM2, LY6G6D, LYPLAL1, MAEL, MED18, MEIKIN, METTL18, MIP, MNS1,
MTNR1B, MYO1A, NCOA6, NHLRC4, NPIPA8, NRROS, OPRL1, OR56A4, OR6B1, OR8J1, PADI6, PAX7, PC, PDF, PGM2, PHF24, PLB1, PNMA8B, PRMT7, PRUNE2, PSMA8, PTPN20, PURA, PYHIN1, PZP,
RAET1E, RAX, RB1, RBBP4, ROM1, RPEL1, RTP3, RUFY4, SCRT2, SEMA3D, SERPINB10, SHOX2, SLC22A1, SLC22A13, SLC25A23, SLC28A1, SLC35G6, SLC6A18, SLC6A4, SLFN11, SNTN, SOX14, SPINK4, SPIRE2, SPX,
SRARP, SULT1A1, SYT5, TBXT, TCF7L1, TDRD9, TEKT5, TF, TFAP2A, TLR6, TMIGD2, TMPRSS11F, TMTC1, TOX, TPSB2, TRIM42, TRPM8, TSC2, TSPAN1, TSPAN16, TSPYL5, TST, TTC9B, UBA7, USH1G,
USP38, VILL, VPS13A, WNT16, WT1, XAB2, XAGE3, ZC3H11C, ZC3H12C, ZC3HC1, ZFHX3, ZNF445, ZPBP

Silenced gene: AJM1
